# CPC020 MCF7 24H-clomid-10.0

Organism: Homo sapiens
Source: Enrichr library LINCS L1000 Chem Pert
Set type: genes differentially expressed after treatment with a drug or compound
Resource: https://clue.io/

Up-regulated or higher (25):
PPP1CA, ACTG1, RPAP1, IFT81, ALPK3, ADCYAP1, MIA2, CCKBR, DPF2, NUP133, TRIM13, ENSA, GPER1, ZNF821, STX1A, MLLT11, BHLHE40, IQGAP1, PROS1, AGK, CRYZ, ARHGAP22, ADAM20, ATAD2, CAPN1

Down-regulated or lower (35):
- KNOP1 (lysine rich nucleolar protein 1)
- TFDP1 (transcription factor Dp-1)
- AMH (anti-Mullerian hormone)
- CASKIN2 (CASK interacting protein 2)
- COL5A1 (collagen type V alpha 1 chain)
- GUCY1A2 (guanylate cyclase 1 soluble subunit alpha 2)
- CNIH1 (cornichon family member 1)
- CTTN (cortactin)
- POP4 (POP4 ribonuclease P/MRP subunit)
- ACTB (actin beta)
- RNMT (RNA guanine-7 methyltransferase)
- ALOX12 (arachidonate 12-lipoxygenase, 12S type)
- DNPH1 (2'-deoxynucleoside 5'-phosphate N-hydrolase 1)
- CDK10 (cyclin dependent kinase 10)
- CD47 (CD47 molecule)
- RAB11FIP2 (RAB11 family interacting protein 2)
- AAK1 (AP2 associated kinase 1)
- LSR (lipolysis stimulated lipoprotein receptor)
- LPGAT1 (lysophosphatidylglycerol acyltransferase 1)
- INPP1 (inositol polyphosphate-1-phosphatase)
- ANKLE2 (ankyrin repeat and LEM domain containing 2)
- STAT5B (signal transducer and activator of transcription 5B)
- CEP57 (centrosomal protein 57)
- CD84 (CD84 molecule)
- CES3 (carboxylesterase 3)
- GRID2 (glutamate ionotropic receptor delta type subunit 2)
- DAXX (death domain associated protein)
- CDK16 (cyclin dependent kinase 16)
- CYP2D6 (cytochrome P450 family 2 subfamily D member 6 (gene/pseudogene))
- OXCT1 (3-oxoacid CoA-transferase 1)
- ANXA3 (annexin A3)
- ECEL1 (endothelin converting enzyme like 1)
- DBN1 (drebrin 1)
- CHL1 (cell adhesion molecule L1 like)
- KAZALD1 (Kazal type serine peptidase inhibitor domain 1)
